Organism: Mus musculus
Source: Enrichr library RummaGEO DrugPerturbations 2025
Set type: genes differentially expressed after treatment with a drug or compound
Resource: https://rummageo.com/

Up-regulated or higher (1108):
Aars1, Abcc1, Abcc9, Ablim2, Abracl, Abtb2, Acbd3, Acox1, Acp2, Acvr1b, Adam10, Adam23, Adamts10, Adamts15, Adgrg1, Adgrl2, Adra1d, Afdn, Aggf1, Ahr, Ak7, Akt1, Aldh18a1, Aldh1a3, Alg12,
Alg8, Alg9, Alox5ap, Aloxe3, Alpk1, Alpl, Ambp, Amfr, Amn, Ang, Ankrd2, Ano10, Anpep, Antxr2, Anxa9, Ap1ar, Ap5s1, Apcs, Apex1, Apof, Apom, Arf4, Arfgap1, Arhgap1, Arhgap44,
Arhgdia, Arhgef10, Arhgef10l, Arhgef18, Arhgef3, Arid5a, Arl15, Arl8b, Armc10, Armcx3, Armcx4, Arpin, As3mt, Asah1, Asap2, Asb4, Asgr2, Asxl1, Atf4, Atf6b, Atl1, Atp10a, Atp11a, Atp2a2, Atp6v0e,
Atp8b1, Atxn7l3b, AU040320, Avpi1, B3galt1, B4galnt1, B4galt1, B9d2, Bad, Bbs9, Bcl10, Bcl11b, Bcl3, Bco1, Bcor, Bloc1s1, Blzf1, Bmal1, Bmp1, Bnip2, Borcs7, Bpgm, Bpifb4, Brf2, Bsg,
Btd, Btg2, Bud31, C1qb, C1qtnf1, C1rl, C2cd5, C5ar1, C8a, Cables1, Cacnb3, Cad, Cadm4, Cadps2, Calm1, Calml4, Calr, Calr3, Calu, Camk2n2, Camkk2, Caml, Camta2, Caprin1, Capzb, Cpb2,
Card9, Caskin2, Casq1, Casz1, Ccdc120, Ccdc122, Ccdc149, Ccdc170, Ccdc186, Ccdc51, Ccdc6, Ccdc9b, Ccm2, Ccnjl, Ccpg1, Cd302, Cd33, Cd5l, Cd9, Cdc50b, Cdh15, Cdh3, Cdhr2, Cdk2ap1, Cebpd,
Cenpt, Cep15, Cep85, Cep89, Cerkl, Cers6, Cfap69, Cfb, Cfh, Cfi, Cfp, Cgref1, Chac1, Chid1, Chlsn, Chmp1b, Chpf, Chpf2, Chrd, Chrm3, Chst2, Chsy3, Cic, Clcn7, Cldn14,
Cldn2, Clec1b, Clec4g, Clint1, Cln5, Clptm1l, Cltb, Clu, Coa7, Cog8, Col15a1, Col16a1, Col4a1, Col6a6, Colgalt1, Commd5, Copb2, Cp, Cpn2, Cpne8, Creb3l2, Creld2, Crem, Crip2, Crlf2,
Crls1, Crtc3, Cryaa, Cryab, Crybb3, Crybg1, Csf2rb, Csf3r, Ctbs, Ctf1, Ctnnal1, Ctsa, Ctsc, Ctsh, Ctsl, Ctso, Ctsz, Cul1, Cux1, Cxcl14, Cyb561, Cygb, Cyp20a1, Cyth4, Dab2ip,
Dcn, Ddhd1, Ddost, Ddx28, Dennd2b, Dennd5a, Derl1, Det1, Dhcr24, Dhrs13, Dhx32, Dhx40, Dkk3, Dmpk, Dmwd, Dnah1, Dnah17, Dnai1, Dnajb11, Dnajc10, Dnajc12, Dnajc16, Dnajc3, Dnmt3b, Dock1,
Dop1a, Dpagt1, Dpep2, Dpep3, Dpf1, Dph3, Dpp7, Dpp9, Dpy19l1, Dpysl3, Dstn, Dtx3, Dus2, Dynll1, Dysf, E2f8, Ears2, Ecscr, Edem1, Edem2, Eef1akmt3, Eef1b2, Eef1g, Eef2kmt, Efna1,
Efna3, Eftud2, Ehd4, Lbp, Eid1, Eif4ebp1, Eif6, Elane, Elf3, Ell, Elmo2, Emilin1, Emilin2, Enc1, Enho, Enpp3, Entpd7, Epha2, Erc1, Erlin1, Ermp1, Erp27, Erp29, Esr1, Esyt1,
Etv6, Exoc6b, Exosc3, Exosc4, Extl3, F10, F7, F9, Faap20, Fabp5, Faf2, Fam114a1, Fam187b, Fam220a, Fam222a, Fam25a, Fam43a, Fancc, Farp1, Fas, Fat1, Fbxl17, Fermt1, Fermt2, Fetub,
Ffar2, Fga, Fgb, Fgg, Fgl1, Fgr, fh, Fignl2, Fjx1, Fkbp11, Fkbp14, Fkbp1a, Flad1, Flot1, Flot2, Fn1, Fndc3b, Fosl2, Fpgs, Fry, Fuca2, G3bp2, Gal3st1, Gale, Galns,
Galnt2, Gan, Garem1, Gas2l1, Gas6, Gata6, Gba1, Gc, Gbf1, Gdap2, Gfod2, Gfra1, Gfra2, Ggt6, Gimd1, Gja1, Gjb2, Gla, Glg1, Glt8d1, Gltpd2, Gm527, Gmnn, Gmppb, Gnai2, Gnat1,
Gnat2, Gngt2, Gnl2, Gnpnat1, Golga5, Golt1a, Gpat3, Gpc4, Gphr, Gpr107, Gpr180, Gpr35, Gpr39, Grb2, Grhpr, Grm1, Grn, Gsdmd, Gtf2a2, Gucy2c, H1f2, H6pd, Habp2, Hapln4, Hc,
Hdlbp, Heatr1, Heg1, Helb, Helz2, Hesx1, Hexim1, Hfe, Hgsnat, Hhip, Hilpda, Hivep3, Hmgn2, Hmox1, Hnrnpa1, Hnrnph2, Cpd, Hp, Hpse, Hpx, Hs2st1, Hsp90b1, Hspa13, Hspa5, Hspb8,
Hspbap1, Hyal1, Hyal2, Dap, Ibtk, Icam1, Idua, Ier5, Ifnar1, Ifnar2, Ift80, Igf2bp1, Ikbip, Ikbke, Il13ra1, Il17ra, Il17rb, Il18bp, Il1r1, Il1r2, Il1rn, Il33, Il4ra, Il6st, Ildr2,
Impdh1, Inf2, Insc, Ints7, Irak1bp1, Irak3, Irak4, Isg20, Isyna1, Itga2b, Itga4, Itga5, Itga7, Itgam, Itgb3, Itih1, Itih3, Itih4, Itm2c, Itsn1, Jak1, Jak3, Jam2, Josd1, Kcna2,
Kcnj16, Kcnj8, Kcnt2, Kctd17, Kctd21, Kdelr2, Kdm4a, Kdm5c, Kif26b, Kif9, Klf6, Klhl18, Kng1, Kras, Krcc1, Krt18, Krtcap2, L3mbtl3, Lacc1, Lcat, Lcn2, Ldha, Ldhd, Lemd3, Leprotl1,
Lgalsl, Lgi4, Lgmn, Lgr4, Lig3, Litaf, Lmna, Lpar6, Lpgat1, Lpp, Lrfn3, Lrg1, Lrig1, Lrp1, Lrp10, Lrp11, Lrrc20, Lrrc42, Lrrc59, Lrrc75a, Lrrfip1, Lsm6, Lsr, Ltap1, Ltbr,
Lum, Ly6d, Lysmd4, Mad1l1, Maged1, Malsu1, Manf, Map1lc3b, Map1s, Map3k1, Map3k14, Map3k8, Map7d1, Marveld2, Marveld3, Mat1a, Matcap2, Mb21d2, Mbtps1, Mcf2l, Mcfd2, Med6, Mefv, Megf8, Mesd,
Mettl1, Mettl18, Mettl9, Mfsd6, Mgat5, Mical2, Mideas, Mif4gd, Mkrn2os, Mlec, Mmp14, Mmp27, Mmp8, Mgat1, Mon1a, Mon1b, Morc4, Morf4l2, Mpg, Mrap, Mrpl17, Mrpl43, Mrtfa, Ms4a8a, Msantd4,
Msc, Msl3, Msrb3, Mt3, Mthfr, Mtnap1, Mtnr1b, Mtus1, Muc1, Muc4, Mustn1, Mvp, Myadm, Myd88, Mydgf, Myh9, Myo15b, Myo18a, Myo9b, Nap1l1, Nars1, Nck1, Nckipsd, Ncoa5, Ncoa6,
Ncstn, Nectin1, Nedd4l, Nedd9, Nek6, Net1, Neurl1a, Nf1, Nfasc, Nfia, Nfil3, Nfkbie, Nfkbiz, Ngdn, Ngf, Niban2, Nicn1, Nif3l1, Nlrp12, Nme7, Nmral1, Nnmt, Nol12, Nol3, Nol4l,
Nos1ap, Nostrin, Npdc1, Nphp1, Nr5a2, Nras, Hrg, Nrp1, Nsf, Nsmce3, Nucb2, Nudt18, Nutf2, Ocstamp, Olfml3, Oplah, Or10j5, Orm1, Osbpl9, Oser1, Osgin2, Osmr, Ostn, Oxr1, P2ry2,
P3h1, P4hb, Pacs1, Pak4, Pawr, Pbdc1, Pbxip1, pc, Pcdh1, Pcdh18, Pcolce, Pcsk5, Pde6h, Pdgfc, Pdgfra, Pdia3, Pdia4, Pdia5, Pdp1, Pdxdc1, Pdzrn3, Pef1, Pelp1, Pex5l, Pfkfb4,
Pgap6, Pglyrp2, Pgm1, Pgm3, Pgs1, Phax, Phf23, Pid1, Pigh, Pip4k2a, Pirt, Pkig, Pla2g12b, Pla2g15, Pla2g7, Plaat1, Plac8, Plbd1, Plce1, Pld1, Pld3, Plec, Plekhm3, Plekho1, Plg,
Plin3, Plod1, Plod3, Plpp2, Plpp5, Plppr1, Plrg1, Pls3, Plvap, Plxnb1, Plxnb2, Plxnc1, Pnp, Pnpo, Pnrc1, Poglut1, Poglut2, Polr1e, Polr3d, Pomk, Pop7, Ppa1, Ppib, Ppil1, Ppm1l,
Ppp2r1b, Ppp4r4, Prcp, Prdm4, Preb, Prelid2, Prelp, Prepl, Prg4, Pros1, Prox1, Prpf31, Prps1l1, Prtn3, Psat1, Psen1, Psmd7, Pter, Ptgfrn, Ptgs1, Pth2r, Ptk2, Ptk6, Ptpn1, Ptpn2,
Ptpn3, Ptprn2, Ptrh1, Pxk, Qng1, Qsox1, Qtgal, R3hcc1l, Rab11fip4, Rab12, Rab18, Rab27a, Rab33b, Rab3b, Rab4b, Rad51b, Rai14, Ramp1, Rap1b, Raph1, Rasal1, Rasl11a, Rbfox2, Rbp1, Rdh5,
Reep1, Reep5, Rfc2, Rfk, Rhbdf2, Ripk1, Ripor3, Ripply1, Rnase12, Rnase4, Rnf114, Rnf121, Rnf185, Rnf24, Rnf38, Rogdi, Rp9, Rpap3, Rpl13a, Rpl3, Rpl41, Rplp1, Rpn1, Rpp25l, Rps10,
Rps15a, Rps20, Rps27a, Rras, Rrbp1, S100a11, S100a8, S100a9, S1pr2, S1pr5, Saa4, Saal1, Sarm1, Sbno2, Scamp4, Scamp5, Scara5, Scn8a, Scpep1, Sdc1, Sdc3, Sdf2l1, Sebox, Sec13, Sec16a,
Sec22b, Sec24d, Sec61a1, Sec61g, Sel1l, Selenof, Selenon, Sema3f, Sema4b, Sema4c, Sema6b, Septin11, Septin2, Serinc2, Serpina10, Serpina7, Serpine1, Serpinf2, Serping1, Setmar, Aig1, Sf3b3, Sftpd, Sgcb, Spp1,
Sh3bp4, Shc1, Shh, Shq1, Sigirr, Skap2, Ski, Slc10a2, Slc10a7, Slc11a2, Slc13a3, Slc13a5, Slc16a5, Slc16a6, Slc17a9, Slc25a26, Slc25a33, Slc26a1, Slc30a5, Slc30a6, Slc31a1, Slc35b1, Slc35b3, Slc35c1, Slc35e1,
Slc35f5, Slc35f6, Slc36a4, Slc37a1, Slc37a3, Slc38a10, Slc39a13, Slc39a14, Slc39a7, Slc3a1, Slc40a1, Slc41a1, Slc41a2, Slc41a3, Slc52a2, Slc61a1, Slc6a8, Slc7a7, Sltm, Smad1, Smarce1, Smco4, Smim8, Smoc2, Smox,
Smpd1, Smpd3, Smyd1, Snca, Sntb2, Snx10, Snx7, Soat2, Socs3, Sowahc, Sox9, Spata13, Spata46, Spats2l, Spcs1, Spcs2, Sphk2, Spns1, Spon1, Spryd3, Spryd4, Spsb3, Sptlc2, Sqle, Sra1,
Srebf2, Srms, Srp19, Srpra, Ssbp4, Ssh3, Ssr1, Ssr2, Ssr3, Ssr4, Ssx2ip, St3gal1, St3gal4, St6gal1, St6galnac2, St6galnac6, Stap2, Stard13, Stat2, Stat3, Steap2, Steap4, Stimate, Sting1, Stt3a,
Stt3b, Stx18, Stx3, Sumf2, Surf4, Susd1, Swsap1, Sybu, Synpo, Sys1, Syt12, Tab2, Tacc1, Tacc2, Tbcc, Tbk1, Tbl1xr1, Tbl2, Tceal5, Tceal8, Tceal9, Tcp11l1, Tecpr2, Tenm1, Tfb1m,
Tfr2, Tgfbi, Tgm1, Tgm2, Thpo, Thsd1, Tifa, Timeless, Timm10b, Tiparp, Tirap, Tle3, Tlr2, Tm4sf20, Tm4sf4, Tm6sf2, Tm9sf2, Tm9sf4, Tmc5, Tmc6, Tmco6, Tmdd1, Tmed10, Tmed2, Tmed3,
Tmed9, Tmem108, Tmem164, Tmem165, Tmem167, Tmem176a, Tmem176b, Tmem178b, Tmem181a, Tmem184c, Tmem19, Tmem214, Tmem248, Tmem263, Tmem268, Tmem37, Tmem38b, Tmem41a, Tmem62, Tmem67, Tmem82, Tmem87b, Tmem98, Tmem9b, Tmprss2,
Tnfrsf11b, Tnfrsf1a, Tnfrsf21, Tnfsf12, Tnip1, Tnip2, Tor1aip2, Tor2a, Tpd52, Tpm1, Tpm3, Trak2, Tram2, Treh, Trh, Trim3, Trpm4, Tsen54, Tshb, Tspan31, Tspan4, Tspan7, Tspan9, Tspo, Tspyl5,
Tssc4, Ttc39a, Ttpal, Tubb3, Twf1, Txndc12, Tyw2, Ube2g2, Ube2l6, Ube2n, Ube2o, Ubiad1, Ubtd1, Ucp2, Uggt1, Unc13a, Unc13b, Unc45a, Ung, Usp6nl, Ust, Vangl1, Vav1, Vegfc, Vill,
Vps37b, Vsig10, Vsig4, Vtn, Vwa2, Vwa3b, Vxn, Wars1, Wdr25, Wdr55, Wfs1, Wipi1, Wnt5b, Wsb2, Wtap, Xbp1, Yars1, Yipf3, Yipf5, Ypel2, Zbtb7c, Zc3h12d, Zc3h13, Zcchc17, Zdhhc13,
Zfand2a, Zfhx2, Zfp518b, Zfp746, Zmynd8, ZNF35

Down-regulated or lower (1177):
A1cf, Aaas, Aacs, Aadac, Aadat, Aagab, Aamdc, Aarsd1, Abcb6, Abcc2, Abcc3, Abcc6, Abcd3, Abcg5, Abcg8, Abhd14b, Abhd18, Abhd6, Abi3bp, Acaa1a, Acaa2, Acaca, Acad10, Acad11, Acad8,
Acad9, Acads, Acadsb, Acat1, Acbd5, Acly, Aco1, Aco2, Acot12, Acot13, Acot7, Acox3, Acp5, Acp6, Acsl1, Acsl5, Acsm3, Acsm5, Acss2, Acy1, Acy3, Acyp1, Adamts13, Adamts7, Adcy9,
Adgrv1, Adi1, Afg1l, Afm, Afmid, Agap3, Agfg2, Agl, Agmat, Agmo, Ago1, Aifm1, Aifm3, Aimp1, Ak2, Ak3, Akip1, Akr1e1, Alas2, Alb, Aldh2, Aldh4a1, Aldh5a1, Aldh6a1, Aldh7a1,
Aldh9a1, Aldob, Als2, Amdhd1, Angptl2, Angptl3, Ankrd12, Ankrd55, Anks4b, Anxa6, Aox1, Aplf, Aplp2, Apoa2, Apoc1, Apoc3, Apoe, Apoh, Apoo, Aqp11, Arf5, Arhgap18, Arhgap26, Arhgap42, Arhgef11,
Arhgef37, Arsb, Art3, Asah2, Asb1, Asb18, Aspa, Aspscr1, Ass1, Ate1, Atf7, Atg10, Atg3, Atic, Atosa, Atp1b1, Atp5f1a, Atp5f1b, Atp5f1c, Atp5f1d, Atp5mc3, Atp5me, Atp5mf, Atp5mg, Atp5mk,
Atp5pb, Atp5pd, Atp5pf, Atp5po, Auh, Azin1, Baat, Bag1, Bbox1, Bcap31, Bckdha, Bckdhb, Bcl7a, Bdh1, Bdh2, Bicd2, Blnk, Bmp4, Bmp6, Bmp7, Bnip3, Bphl, Brca2, Brd3, Brd7,
Bri3bp, Bst2, Btbd2, C1d, C1qbp, C2cd2, C8g, Ca1, Ca14, Ca5a, Ca8, Cadm1, Cadm3, Calcoco1, Ca3, Cbr1, Cbx7, Ccdc30, Ccdc57, Ccdc61, Ccdc85c, Ccl27a, Ccnh, Ccny, Cct4,
Cct8, Ccz1, Cdadc1, Cdc14b, Cdc42bpg, Cdk18, Cdk5, Cdk6, Cdk8, Cdo1, Cela1, Cenpa, Cep250, Cers2, Cert1, CES3, Cfap20, Cfap20dc, Chac2, Chchd3, Chmp7, Chn2, Chpt1, Ciao3, Ciart,
Cimap1b, Cimip3, Cisd1, Clic5, Clmn, Cln3, Clpb, Clybl, Cmpk1, Cmpk2, Cmtr1, Cnn3, Coa5, Coasy, Col27a1, Col5a3, Copg2, Coq5, Coq8a, Coq9, Cox10, Cox4i1, Cox5a, Cox5b, Cox6a1,
Cox6b1, Cox6c, Cox7a1, Cox7b, Cox7c, Coxfa4, Cps1, Crebl2, Creg1, Cryl1, Crym, Cryz, Cs, Csnk2a1, Scp2, Ctse, Ctsf, Cul3, Cul4a, Cwf19l1, Cyb5a, Cyb5b, Cyb5r3, Cyc1, CYP2F1,
Cyp2u1, Cyp46a1, Cyp4v3, Cys1, D130043K22Rik, D2hgdh, Daam1, Dars1, Dbp, Dcaf11, Dcaf6, Dclk3, Dclre1a, Dctpp1, Dcxr, Ddah1, Ddo, Ddrgk1, Ddt, Decr2, Depdc5, Deptor, Dera, Dgat1, Dgat2,
Dglucy, Dhdh, Dhfr, Dhtkd1, Dhx33, Dipk1a, Dkc1, Dkk2, Dlat, Dlst, Dmac2, Dmgdh, Dnah8, Dnajc19, Dnajc7, Dock5, Dock8, Dock9, Dolk, Dpp4, Dpys, Dsg2, Dusp28, Dut, Dvl1,
Dynll2, Dynlt3, Dyrk2, Echdc1, Echdc2, Echdc3, Echs1, Ecsit, Edc3, Ehhadh, Ehmt1, Eif4b, Eif4ebp2, Elf5, Ell3, Elovl2, Elovl6, Emc9, Enpep, Enpp2, Enpp5, Entpd5, Hlf, Ephx1, Ephx2,
Epm2a, Erbb4, Esd, Esrra, Esrrg, Etfa, Etfdh, Etfrf1, Ethe1, Etnk2, Etnppl, Exd2, Exosc5, F13b, Faah, Fabp1, Fads1, Fads2, Fads3, Fads6, Fahd1, Fam107b, Fam13a, Fam149a, Fam149b,
Fam193b, Fam8a1, Fam98c, Farp2, Fars2, Fasn, Fastkd1, Fbh1, Fbxl20, Fbxo17, Fbxo3, Fbxo7, Fdx1, Fdxr, Fech, Fgd6, Fgfr3, Fgfrl1, Fggy, Fig4, Flii, Flnb, Flt3l, Fmc1, Fmo1,
Fn3k, Fnip2, Foxa1, Foxk1, Foxn3, Foxo3, Foxo4, Fra10ac1, Ftcd, FTL, Rufy3, Fyco1, Fzd4, Fzd8, G6pc1, Gab1, Gabarapl1, Galm, Gamt, Gas1, Gas2, Gatb, Gba2, Gbe1, Gcat, Gcdh,
Gch1, Gclc, Gcsh, Rgs16, Gfm1, Gfm2, Ghitm, Ghrl, Gid4, Glo1, Glrx, Glrx3, Glrx5, Gls2, Cycs, Gm2a, Gmnn, Gnaq, Gnas, Gnmt, Gpam, Gpd1l, Gpd2, Gphn, Gpr12,
Gpr162, Gpt2, Grem2, Grsf1, Grtp1, Gsap, Gsto1, Gstt1, Gtf2i, Gtf3a, Gsr, Gys2, H2az1, H2az2, Haao, Hagh, Hao1, Hars2, Haus1, Haus4, Hcn4, Hdac11, Hdgf, Hdhd2, Hectd3,
Hectd4, Hemk1, Hes6, Hgd, Hibadh, Hibch, Hif1an, Higd2a, Hmgb1, Hmgcl, Hmgn5, Hnmt, Hoga1, Homer2, Hp1bp3, Hpd, Hpgd, Hsd11b1, Hsd17b10, Hsd17b11, Hsd17b2, Hsd17b6, Hsd17b8, Hsf4, Hspa9,
Hspb6, Htra4, Iars2, Idh2, Idh3b, Idh3g, Iffo2, Ifi35, Igbp1, Imp3, Igfals, Igfbp2, Igfbp3, Ihh, Il1rap, Immp2l, Impa1, Inmt, Ipo5, Ipo8, Iscu, Isoc1, Itm2b, Bri3, Itpka,
Ivd, Jph1, Kank2, Kansl3, Kat2b, Katna1, Kcmf1, Kcnk10, Kcnk5, Kcnn2, Kctd2, Kdg4, Kdm1b, Khk, Kif16b, Kif1b, Sco1, Klc4, Klhl33, Klkb1, Kmt5a, L2hgdh, L3hypdh, Lactb, Lactb2,
Lama4, Lamtor4, Lancl1, Larp1b, Las1l, Dld, Ldlrad4, Letm1, Letmd1, Lias, Lifr, Lipc, Lonp1, Lpcat3, Lpin2, Lrit1, Lrit2, Lrp4, Lrrc15, Lrrk1, Lsm14b, Ltbp4, Lypla1, Lzts3, Macrod1,
Macroh2a1, Madd, Mafg, Magix, Man2b1, Maob, Map2k5, Map2k6, Map3k20, Map3k4, Gck, Map4k2, Gckr, Map7, Mapk1, Mapk4, Mapk9, Mapt, Marchf8, Marveld1, Mast3, Mat2b, Mau2, Mbl2, Mc3r, Mccc1,
Mccc2, Mcee, Mcm10, Mcrip2, Mdh1, Mdh2, Med30, Mesp2, Mettl22, Mettl26, Mettl5, Mettl8, Mfn1, Mfn2, Mgmt, Mgrn1, Mgst3, Mia2, Mib2, Mid1ip1, Mief2, Mif, Mims1, Mip, Mipep,
Mix23, Mlxipl, Mme, Mmp15, Mob1b, Mocs1, Mocs2, Mpc2, Mplkip, Mpp4, Mpv17l, Mrpl1, Mrpl12, Mrpl38, Mrpl39, Mrpl45, Mrpl47, Mrpl49, Mrpl9, Mrps10, Mrps35, Mrps5, Mrps9, Msh3, Mtap,
Mtarc2, Mtch2, Mtfp1, Mtfr1, Mtg1, Mthfd1, Mtif2, Mtif3, Mto1, Mtpn, Mtres1, Mtx2, Mxi1, Mycl, Mycn, Myo6, Mzt1, N4bp2l1, Naa10, Naa60, Naca, Nadk, Nadk2, Nadsyn1, Nars2,
Naxd, Naxe, Nbn, Ncbp2as2, Ndc1, Ndfip1, Ndfip2, Ndrg3, Ndufa10, Ndufa12, Ndufa13, Ndufa5, Ndufa6, Ndufa9, Ndufab1, Ndufaf6, Ndufb10, Ndufb3, Ndufb5, Ndufb6, Ndufb8, Ndufb9, Ndufc2, Ndufs1, Ndufs2,
Ndufs3, Ndufs4, Ndufs5, Ndufs7, Ndufv1, Ndufv2, Ndufv3, Necab1, Nes, Nfe2l2, Nfix, Nfs1, Nfu1, Nfx1, Ngef, Nherf2, Nhlrc2, Nipsnap1, Nit2, Nkx2-6, Nmd3, Nmnat1, Nmrk2, Nnt, Noa1,
Nop53, Notum, Npc1, Npepl1, Npepps, Nqo2, Nr1i3, Nr3c2, Nrep, Nrn1, Nsmce4a, Nsun2, Nsun4, Nsun7, Nt5c3, Ntn3, Nup133, Nup88, Nxt2, Oard1, Oaz1, Ociad2, Ogfod2, Ola1, Olfm3,
Olfml1, Omd, Opa1, Or4p4, Orc5, Ormdl1, Osbpl1a, Osbpl3, Osbpl8, Osgep, Otc, Oxa1l, Oxld1, P2ry1, Pah, Pak1ip1, Pank4, Paox, Papss2, Parp1, Parp6, Patl1, Paxip1, Pcbd2, Pcbp2,
Pcca, Pccb, Pcgf2, Pcmt1, Pcmtd1, Pcmtd2, Pcnt, Pcsk4, Pcsk6, Pcyox1, Pcyt2, Pdcd2, Pdcd2l, Pde4c, Pde8a, Pde9a, Pdha1, Pdhb, Pdhx, Pdilt, Pdk1, Pdk2, Pdlim5, Pecr, Pex6,
Pex7, Pfdn2, Pfkm, Pgam1, Pgk1, Pgrmc1, Phb1, Phb2, Phf1, Phf10, Phka2, Phyh, Pigq, Pigr, Pink1, Pipox, Pir, Pitrm1, Pklr, Pkn3, Pkp4, Pla2g6, Plagl1, Plcg1, Plk5,
Plpbp, Plpp6, Pm20d1, Pm20d2, Pmepa1, Pmf1, Pmpca, Pmpcb, Pnpla1, Pnpla3, Poldip2, Polg2, Poln, Rbp4, Polr2m, Pon1, Ppa2, Ppargc1b, Ppm1b, Ppp1r16b, Ppp1r3g, Ppp2r5a, Ppp2r5d, Ppp3ca, Ppp5c,
Ppp6r1, Prdx5, Prex1, Prkacb, Prkag2, Prkd3, Prnp, Proc, Prodh, Prodh2, Prpf19, Prpf8, Prps2, Prpsap1, Prrg1, Prss53, Prxl2a, Prxl2c, Pstk, Ptcd3, Ptgr2, Ptgr3, Ptms, Ptov1, Ptpmt1,
Ptprd, Pts, Pttg1, Pus1, Pygl, Pyurf, Qdpr, Rab10, Rab14, Rab3a, Rab3ip, Rab5b, Rad23a, Rala, Ramac, Ranbp3l, Rap2a, Rarres2, Rassf3, Rassf8, Rbbp4, Rbfa, Rbl2, Rbm47, Rbpms2,
Rcbtb1, Rdm1, Rdx, Reck, Resf1, Retsat, Rgn, Rgr, Rhobtb2, Rhobtb3, Rida, Rilp, Rmc1, Rmdn1, Rmdn2, Rmdn3, Rmnd1, Rmnd5a, Rnaseh2c, RNASET2, Rnf123, Rnf128, Rnf145, Rnf152, Rnf166,
Rnf39, Rnf5, Rpa1, Rpa3, Rps27l, Rps6ka1, Rsrc1, Rtn4ip1, Samm50, Sap18, Sar1b, Sardh, Sbds, Scarf1, Scrn2, Scrn3, Sdha, Sdhb, Sdhc, Sdhd, Sdr9c7, Sec31b, Selenoo, SERHL2, Serpina12,
Serpina9, Serpinf1, Sesn3, Setd3, Setd4, Sft2d2, Sfxn5, Sgf29, Sgpp2, Sh2b3, Sh3bgrl2, Sh3glb2, Sh3rf1, Shcbp1, Shf, Shld1, Shmt1, Shmt2, Shpk, Sin3b, Sipa1l2, Sirt3, Sirt4, Sirt7, Skp1,
Slc10a1, Slc13a2, Slc16a2, Slc17a4, Slc17a8, Slc22a4, Slc25a11, Slc25a13, Slc25a16, Slc25a17, Slc25a21, Slc25a3, Slc25a37, Slc25a46, Slc25a48, Slc25a5, Slc29a1, Slc2a2, Slc2a5, Slc30a9, Slc37a4, Slc38a4, Slc39a4, Slc40a1, Slc4a2,
Slc50a1, Slc5a6, Slc66a2, Slc6a13, Slc6a6, SLCO1B3, Smad9, Smarca2, Smarcd2, Smg6, Smim10l1, Sms, Smtn, Smu1, Smyd2, Snrk, Sntg2, Snx9, Socs7, Sod2, Sord, Spag4, Spag7, Spc24, Spc25,
Spg7, Sqor, Srbd1, Srd5a1, Srsf4, Ss18l1, Ssbp1, St13, Stard4, Stard5, Stard7, Stard8, Stim2, Stoml2, Stradb, Stx17, Styk1, Sucla2, Suclg1, Sucnr1, Suds3, Sugct, Sulf2, Sult1b1, Susd4,
Suv39h1, Svil, Syt1, Syt3, Tafazzin, Tars3, Tbc1d13, Tbc1d16, Tbc1d9b, Tbcel, Tcea3, Me1, Tcp1, Tdrd9, Tef, Tent4a, Tfdp2, Tgfa, Tgfbrap1, Thap4, Thnsl2, Thrsp, Tiam1, Timm44, Timm9,
Timmdc1, Tinagl1, Tk1, Tkfc, Tkt, Tle2, Tle4, Tm2d1, Tmbim6, Tmc4, Tmem120b, Tmem131l, Tmem135, Tmem14a, Tmem183a, Tmem25, Tmem252, Tmem50a, Tmem63a, Tmem63b, Tmprss6, Tnfrsf19, Tob1, Tom1l1, Tom1l2,
Tomm40l, Tomm5, Lcp1, Tpd52l1, Tpmt, Tprkb, Trak1, Trem2, Trhde, Trim56, Trim7, Triobp, Trit1, Trmt2b, Trub1, Tsc1, Tsc2, Tshz1, Tspan12, Ttc23, Ttc39c, Ttc7b, Ttl, Ttll10, Ttr,
Tufm, Txndc15, Txnip, Txnl4b, Txnrd2, Txnrd3, Tyw5, Ubac1, Ube2g1, Ube2h, Ube2i, Ube3b, Ube3c, Ubp1, Uchl3, Uchl5, Ugp2, Ugt3a1, Ulk2, Umad1, Upf3b, Upp2, Uqcc1, Uqcc5, Uqcr10,
Uqcr11, Uqcrb, Uqcrc1, Uqcrc2, Uqcrfs1, Uqcrh, Uroc1, Usf2, Ushbp1, Usp12, Usp14, Usp2, Vac14, Vamp5, Vapb, Vars2, Vcl, Vdac1, Vdac2, Vegfa, Vldlr, Vps4b, Vps9d1, Vrk1, Wdfy2,
Wdr4, Wdr45, Wdr91, Wee1, Whamm, Wwox, Xkr9, Xpc, Xpo7, Xpot, Ybx1, Yif1b, Ypel3, Zbtb12, Zc3h7b, Zcwpw1, Zfand6, Zfp385b, Zfp467, Zfp706, Zfyve19, Zfyve21, Zmynd11, Znhit6, Znrf2

Gene set: GSE154219 0 V 2 CHOLESTYRAMINE MOUSE
Study: GSE154219
